Organism: Homo sapiens
Source: Harmonizome dataset CMAP Signatures of Differentially Expressed Genes for Small Molecules
Set type: small molecule perturbation
Association: gene-small molecule associations by differential expression of gene following small molecule perturbation
Measurement: gene expression by microarray

Increased expression (99):
RABEPK LRRC37A2 PVR TNS1 EDA GBA1LP MLYCD RRBP1 DHFR CACNB1 CTRC TBXA2R LZTS3 SPN CAMK1G WNT10B ALOXE3 SP140L TRIM45 RIOK3 DRAM1 DOK2 TSPAN32 WWP2 CELSR2
TMCO1 SEC31B ADD2 RAB6B ALS2CL SLC6A13 RBMS3 CKB RTEL1 MRM1 WHR1 EXD3 CASD1 CA7 BCAN GSTM5 EDAR SPON2 PIAS4 AMBRA1 MXD4 HFE PIM2 KRT6B BICD1
CRYM BPI GNG4 NFKB2 ICOSLG H2BC6 GLYR1 TPBG C4BPA PSTPIP1 SPATS2 CBFA2T2 GRK6 SORBS3 TCF3 CYB561 RORC SLC8B1 NTRK3 ITSN1 TMEM63A PARP12 EMC1 NCR2 ABL2
YY2 DRG2 KRI1 PAX1 CD3D HPS1 PSG6 PADI1 WDTC1 EFEMP2 ECE1 ZDHHC24 CANT1 HOXC11 CDK16 IRF2BP1 NFKBIL1 KRT8 KDM2A C2CD2L GSK3A MISP SIDT2 NIPAL2

Decreased expression (100):
- ABCB7 (ATP binding cassette subfamily B member 7)
- ABL1 (ABL proto-oncogene 1, non-receptor tyrosine kinase)
- ABT1 (activator of basal transcription 1)
- ACSL4 (acyl-CoA synthetase long chain family member 4)
- AHCTF1 (AT-hook containing transcription factor 1)
- ANKRD40 (ankyrin repeat domain 40)
- ARID3A (AT-rich interaction domain 3A)
- ATXN2 (ataxin 2)
- BCL10 (BCL10 immune signaling adaptor)
- BCL7B (BAF chromatin remodeling complex subunit BCL7B)
- BCOR (BCL6 corepressor)
- BTK (Bruton tyrosine kinase)
- CACNA2D3 (calcium voltage-gated channel auxiliary subunit alpha2delta 3)
- CASP8AP2 (caspase 8 associated protein 2)
- CCL4 (C-C motif chemokine ligand 4)
- CD82 (CD82 molecule)
- CDK5 (cyclin dependent kinase 5)
- CDK5RAP3 (CDK5 regulatory subunit associated protein 3)
- CDK9 (cyclin dependent kinase 9)
- CDT1 (chromatin licensing and DNA replication factor 1)
- CHAF1B (chromatin assembly factor 1 subunit B)
- CLPB (ClpB family mitochondrial disaggregase)
- CLTCL1 (clathrin heavy chain like 1)
- CPOX (coproporphyrinogen oxidase)
- DET1 (DET1 partner of COP1 E3 ubiquitin ligase)
- DNAJB6 (DnaJ heat shock protein family (Hsp40) member B6)
- DPP3 (dipeptidyl peptidase 3)
- DSN1 (DSN1 component of MIS12 kinetochore complex)
- DYSF (dysferlin)
- EIF2AK2 (eukaryotic translation initiation factor 2 alpha kinase 2)
- FHOD1 (formin homology 2 domain containing 1)
- GPATCH2 (G-patch domain containing 2)
- GTF2F2 (general transcription factor IIF subunit 2)
- HECTD3 (HECT domain E3 ubiquitin protein ligase 3)
- HOOK2 (hook microtubule tethering protein 2)
- HSPA4L (heat shock protein family A (Hsp70) member 4 like)
- HYOU1 (hypoxia up-regulated 1)
- IFIT2 (interferon induced protein with tetratricopeptide repeats 2)
- IKZF5 (IKAROS family zinc finger 5)
- INF2 (inverted formin 2)
- IRAK4 (interleukin 1 receptor associated kinase 4)
- KDM5C (lysine demethylase 5C)
- KRCC1 (lysine rich coiled-coil 1)
- LIAS (lipoic acid synthetase)
- MED17 (mediator complex subunit 17)
- MGAT1 (alpha-1,3-mannosyl-glycoprotein 2-beta-N-acetylglucosaminyltransferase)
- MNT (MAX network transcriptional repressor)
- MRPS15 (mitochondrial ribosomal protein S15)
- NAGPA (N-acetylglucosamine-1-phosphodiester alpha-N-acetylglucosaminidase)
- NDUFB6 (NADH:ubiquinone oxidoreductase subunit B6)
- NEU1 (neuraminidase 1)
- NHLRC2 (NHL repeat containing 2)
- NOC2L (NOC2 like nucleolar associated transcriptional repressor)
- ORC1 (origin recognition complex subunit 1)
- P4HA1 (prolyl 4-hydroxylase subunit alpha 1)
- PARG (poly(ADP-ribose) glycohydrolase)
- PCNX4 (pecanex 4)
- PCTP (phosphatidylcholine transfer protein)
- PGRMC2 (progesterone receptor membrane component 2)
- PIK3C2B (phosphatidylinositol-4-phosphate 3-kinase catalytic subunit type 2 beta)
- PLEKHO2 (pleckstrin homology domain containing O2)
- PRMT3 (protein arginine methyltransferase 3)
- PRPSAP2 (phosphoribosyl pyrophosphate synthetase associated protein 2)
- PTGS2 (prostaglandin-endoperoxide synthase 2)
- RAB4B (RAB4B, member RAS oncogene family)
- RCOR3 (REST corepressor 3)
- RESF1 (retroelement silencing factor 1)
- RPAP3 (RNA polymerase II associated protein 3)
- RRAGA (Ras related GTP binding A)
- RUFY2 (RUN and FYVE domain containing 2)
- SAMSN1 (SAM domain, SH3 domain and nuclear localization signals 1)
- SAR1B (secretion associated Ras related GTPase 1B)
- SCYL2 (SCY1 like pseudokinase 2)
- SECISBP2L (SECIS binding protein 2 like)
- SF3B4 (splicing factor 3b subunit 4)
- SIRT6 (sirtuin 6)
- SLC16A10 (solute carrier family 16 member 10)
- SNX5 (sorting nexin 5)
- SSNA1 (SS nuclear autoantigen 1)
- SUZ12P1 (SUZ12 pseudogene 1)
- TAOK1 (TAO kinase 1)
- THAP7 (THAP domain containing 7)
- TINF2 (TERF1 interacting nuclear factor 2)
- TMEM135 (transmembrane protein 135)
- TMEM243 (transmembrane protein 243)
- TREM1 (triggering receptor expressed on myeloid cells 1)
- TTBK2 (tau tubulin kinase 2)
- TVP23B (trans-golgi network vesicle protein 23 homolog B)
- UBE3C (ubiquitin protein ligase E3C)
- USP8 (ubiquitin specific peptidase 8)
- XAF1 (XIAP associated factor 1)
- XDH (xanthine dehydrogenase)
- YEATS2 (YEATS domain containing 2)
- ZDHHC13 (zDHHC palmitoyltransferase 13)
- ZNF106 (zinc finger protein 106)
- ZNF273 (zinc finger protein 273)
- ZNF652 (zinc finger protein 652)
- ZNRD2 (zinc ribbon domain containing 2)
- ZXDC (ZXD family zinc finger C)
- ZZZ3 (zinc finger ZZ-type containing 3)

Gene set: debrisoquine-1591
